Gene set: CPC018 NPC 24H-menadione-10.0
Species: Homo sapiens
Database: Enrichr library LINCS L1000 Chem Pert
Set type: genes differentially expressed after treatment with a drug or compound
Resource: https://clue.io/

Up-regulated or higher (89):
AAGAB AAK1 ABHD4 ADAP1 ADRA2A AFF1 ANP32E ANXA2P1 AOX1 APOE ATN1 ATP6V0E1 BICRAL BTN3A3 CACNA1I CAPG CAPRIN1 CASP1 CCKAR CCL5 CCR3 CDHR1 CDK10 CEP135 CEP97
CHD5 CHN1 CNKSR1 COL19A1 CRAT CYP1A2 CYTH1 DPF2 DRAM1 DTL ECD EDA ELAVL1 ENDOU ERLIN1 FKBP1A GAPDH GNL3L GTF2F1 GUF1 GYS1 H2BC8 HADHA ITGA10 ITGA2B
ITPK1 ITPKA JMJD7 KCTD2 LMO4 LMX1B MAP2K2 MBNL2 MEIS3P1 MISP MT1G MTCL1 MTMR7 NBR1 NCR3 NR0B1 NR0B2 NSUN6 PKLR PMAIP1 PPCDC PTK2B PTMA PTPRC RASGRP2
RRS1 SLC25A4 SLC5A6 SMC1A ST6GALNAC2 STK10 SYNGR3 TANK TCP11L1 TDRD3 TMEM258 UGGT1 WNT7A WSB2

Down-regulated or lower (100):
- ABCE1 (ATP binding cassette subfamily E member 1)
- ACAP1 (ArfGAP with coiled-coil, ankyrin repeat and PH domains 1)
- ADARB1 (adenosine deaminase RNA specific B1)
- ADCK2 (aarF domain containing kinase 2)
- ADI1 (acireductone dioxygenase 1)
- AICDA (activation induced cytidine deaminase)
- AKT1 (AKT serine/threonine kinase 1)
- AMPH (amphiphysin)
- ANKRD36BP2 (ankyrin repeat domain 36B pseudogene 2)
- ANXA11 (annexin A11)
- AP1S1 (adaptor related protein complex 1 subunit sigma 1)
- AP1S2 (adaptor related protein complex 1 subunit sigma 2)
- APC2 (APC regulator of Wnt signaling pathway 2)
- APRT (adenine phosphoribosyltransferase)
- ARTN (artemin)
- ASPH (aspartate beta-hydroxylase)
- ATP5MJ (ATP synthase membrane subunit j)
- ATP6V1D (ATPase H+ transporting V1 subunit D)
- ATXN7L1 (ataxin 7 like 1)
- AVEN (apoptosis and caspase activation inhibitor)
- BAD (BCL2 associated agonist of cell death)
- BLCAP (BLCAP apoptosis inducing factor)
- C2CD2 (C2 calcium dependent domain containing 2)
- CABP1 (calcium binding protein 1)
- CACNA1I (calcium voltage-gated channel subunit alpha1 I)
- CALB2 (calbindin 2)
- CALM3 (calmodulin 3)
- CALR (calreticulin)
- CAPRIN2 (caprin family member 2)
- CASP1 (caspase 1)
- CASP3 (caspase 3)
- CASP7 (caspase 7)
- CCL18 (C-C motif chemokine ligand 18)
- CCNA1 (cyclin A1)
- CD7 (CD7 molecule)
- CDK17 (cyclin dependent kinase 17)
- CEACAM5 (CEA cell adhesion molecule 5)
- CENPA (centromere protein A)
- CENPN (centromere protein N)
- CIAO3 (cytosolic iron-sulfur assembly component 3)
- CNOT4 (CCR4-NOT transcription complex subunit 4)
- COA1 (cytochrome c oxidase assembly factor 1)
- CORO1A (coronin 1A)
- CRYBB1 (crystallin beta B1)
- CSGALNACT2 (chondroitin sulfate N-acetylgalactosaminyltransferase 2)
- CUL9 (cullin 9)
- DBP (D-box binding PAR bZIP transcription factor)
- DDOST (dolichyl-diphosphooligosaccharide--protein glycosyltransferase non-catalytic subunit)
- DNAJC9 (DnaJ heat shock protein family (Hsp40) member C9)
- DNASE2 (deoxyribonuclease 2, lysosomal)
- DPT (dermatopontin)
- ECPAS (Ecm29 proteasome adaptor and scaffold)
- ELK1 (ETS transcription factor ELK1)
- ELP5 (elongator acetyltransferase complex subunit 5)
- FAM149B1 (family with sequence similarity 149 member B1)
- FAM53B (family with sequence similarity 53 member B)
- FOLH1 (folate hydrolase 1)
- GABRG2 (gamma-aminobutyric acid type A receptor subunit gamma2)
- GBE1 (1,4-alpha-glucan branching enzyme 1)
- GGCX (gamma-glutamyl carboxylase)
- GM2A (ganglioside GM2 activator)
- GRK3 (G protein-coupled receptor kinase 3)
- GRK5 (G protein-coupled receptor kinase 5)
- GTPBP4 (GTP binding protein 4)
- GYG2 (glycogenin 2)
- HFE (homeostatic iron regulator)
- HNRNPH2 (heterogeneous nuclear ribonucleoprotein H2)
- HTR2C (5-hydroxytryptamine receptor 2C)
- IDH2 (isocitrate dehydrogenase (NADP(+)) 2)
- IKBKB (inhibitor of nuclear factor kappa B kinase subunit beta)
- KCNA6 (potassium voltage-gated channel subfamily A member 6)
- KHDC4 (KH domain containing 4, pre-mRNA splicing factor)
- KIAA0319L (KIAA0319 like)
- KIFBP (kinesin family binding protein)
- LMF2 (lipase maturation factor 2)
- LSR (lipolysis stimulated lipoprotein receptor)
- LY75 (lymphocyte antigen 75)
- MAPKAPK5 (MAPK activated protein kinase 5)
- METRN (meteorin, glial cell differentiation regulator)
- MYL9 (myosin light chain 9)
- NET1 (neuroepithelial cell transforming 1)
- NGRN (neugrin, neurite outgrowth associated)
- NRIP3 (nuclear receptor interacting protein 3)
- NTRK2 (neurotrophic receptor tyrosine kinase 2)
- ODAD2 (outer dynein arm docking complex subunit 2)
- OXCT1 (3-oxoacid CoA-transferase 1)
- PGRMC1 (progesterone receptor membrane component 1)
- PNKP (polynucleotide kinase 3'-phosphatase)
- PPID (peptidylprolyl isomerase D)
- RAB27A (RAB27A, member RAS oncogene family)
- RETREG2 (reticulophagy regulator family member 2)
- SATB1 (SATB homeobox 1)
- SLC25A16 (solute carrier family 25 member 16)
- STAMBP (STAM binding protein)
- STAT5B (signal transducer and activator of transcription 5B)
- STX1A (syntaxin 1A)
- TGFBR2 (transforming growth factor beta receptor 2)
- TIMM17B (translocase of inner mitochondrial membrane 17B)
- YME1L1 (YME1 like 1 ATPase)
- ZNF821 (zinc finger protein 821)
